Gene set: BRD-K27665173_PDGF Receptor Tyrosine Kinase Inhibitor I_VCAP_6.0_h_10.0_um
Species: Homo sapiens
Database: Harmonizome dataset LINCS L1000 CMAP Signatures of Differentially Expressed Genes for Small Molecules
Set type: small molecule perturbation
Association: gene-small molecule associations by differential expression of gene following small molecule perturbation
Measurement: gene expression by L1000 assay

Increased expression (12):
AKR1C2, PGGHG, DUSP2, HILPDA, DNAJB9, PCLAF, HERPUD1, RGS2, TPD52L1, RGCC, HSPA6, MYRF

Decreased expression (13):
MARCKS, TP53, NFIB, HMGCS1, SORL1, MGLL, F3, SPOCK1, RAP1GAP, ALCAM, INSIG1, PDGFD, THBS1
